Organism: Mus musculus
Source: PTMsigDB
Category: sites that change under a treatment, curated by PhosphoSitePlus

Proteins with sites that go up (9):
- Akt1 (Akt serine/threonine kinase 1): S473 up; T308 up; PMID 11570877, 14522959, 16787946, 17052453, 16338928, 11145615 and 16 more
- Foxo1 (forkhead box O1): S253 up; T24 up; S316 up; PMID 12154096, 10698940, 11570877
- Foxo3 (forkhead box O3): T32 up; PMID 11864996, 11154281, 10102273, 17052453
- Gsk3a (glycogen synthase kinase 3 alpha): S21 up; PMID 16338928, 11884598, 17052453
- Gsk3b (glycogen synthase kinase 3 beta): S9 up; PMID 17961125, 17052453, 16338928, 11884598, 11035810
- Mapk1 (mitogen-activated protein kinase 1): T183 up; Y185 up; PMID 15710331, 15520010, 10746631, 14963047, 25880554
- Mapk3 (mitogen-activated protein kinase 3): T203 up; Y205 up; PMID 15520010, 10746631, 14963047, 25880554
- Rps6kb1 (ribosomal protein S6 kinase B1): T412 up; PMID 17052453, 16452250, 17961125, 10753872, 10846175, 20501647 and 1 more
- Shc1 (src homology 2 domain-containing transforming protein C1): Y349 up; PMID 11713219, 14963047

Signature: IGF 1
